Organism: Homo sapiens
Source: Harmonizome dataset Tahoe Therapeutics Tahoe 100M Perturbation Atlas
Set type: drug perturbation
Association: gene-drug perturbation associations by differential expression of gene following drug perturbation
Measurement: gene expression by RNA-seq

Increased expression (100):
- CD55 (CD55 molecule (Cromer blood group))
- FLNB (filamin B)
- MTSS1 (MTSS I-BAR domain containing 1)
- LAMC2 (laminin subunit gamma 2)
- PODXL (podocalyxin like)
- ST3GAL6 (ST3 beta-galactoside alpha-2,3-sialyltransferase 6)
- PLEC (plectin)
- PALM2AKAP2 (PALM2 and AKAP2 fusion)
- KCNMA1 (potassium calcium-activated channel subfamily M alpha 1)
- SLC35F3 (solute carrier family 35 member F3)
- AHNAK (AHNAK nucleoprotein)
- LMO7 (LIM domain 7)
- SMAD3 (SMAD family member 3)
- PDLIM5 (PDZ and LIM domain 5)
- MPRIP (myosin phosphatase Rho interacting protein)
- PSD3 (pleckstrin and Sec7 domain containing 3)
- NRIP1 (nuclear receptor interacting protein 1)
- MACF1 (microtubule actin crosslinking factor 1)
- RAI14 (retinoic acid induced 14)
- CDK6 (cyclin dependent kinase 6)
- TRIO (trio Rho guanine nucleotide exchange factor)
- INTS6 (integrator complex subunit 6)
- MYH9 (myosin heavy chain 9)
- RASAL2 (RAS protein activator like 2)
- AMOTL1 (angiomotin like 1)
- BCAR3 (BCAR3 adaptor protein, NSP family member)
- PDE4D (phosphodiesterase 4D)
- DOCK5 (dedicator of cytokinesis 5)
- ASPH (aspartate beta-hydroxylase)
- OSMR (oncostatin M receptor)
- SULF2 (sulfatase 2)
- ZMIZ1 (zinc finger MIZ-type containing 1)
- AKAP13 (A-kinase anchoring protein 13)
- PRELID2 (PRELI domain containing 2)
- NAV2 (neuron navigator 2)
- MSN (moesin)
- HIVEP2 (HIVEP zinc finger 2)
- ABTB2 (ankyrin repeat and BTB domain containing 2)
- HIVEP3 (HIVEP zinc finger 3)
- ANO1 (anoctamin 1)
- ASAP2 (ArfGAP with SH3 domain, ankyrin repeat and PH domain 2)
- SQSTM1 (sequestosome 1)
- CDH11 (cadherin 11)
- RABGAP1L (RAB GTPase activating protein 1 like)
- EFNA5 (ephrin A5)
- NTSR1 (neurotensin receptor 1)
- ITGA2 (integrin subunit alpha 2)
- ACTN1 (actinin alpha 1)
- HMGA2 (high mobility group AT-hook 2)
- ATP2B4 (ATPase plasma membrane Ca2+ transporting 4)
- SMYD3 (SET and MYND domain containing 3)
- TIMP3 (TIMP metallopeptidase inhibitor 3)
- RNF217 (ring finger protein 217)
- EFNB2 (ephrin B2)
- TSC22D1 (TSC22 domain family member 1)
- KLF5 (KLF transcription factor 5)
- LUZP1 (leucine zipper protein 1)
- MEGF6 (multiple EGF like domains 6)
- DSCAM (DS cell adhesion molecule)
- BMAL2 (basic helix-loop-helix ARNT like 2)
- BLCAP (BLCAP apoptosis inducing factor)
- CAPN2 (calpain 2)
- EEF1A1 (eukaryotic translation elongation factor 1 alpha 1)
- RALY (RALY heterogeneous nuclear ribonucleoprotein)
- JAG1 (jagged canonical Notch ligand 1)
- FN1 (fibronectin 1)
- PHLDB2 (pleckstrin homology like domain family B member 2)
- UBR4 (ubiquitin protein ligase E3 component n-recognin 4)
- MECOM (MDS1 and EVI1 complex locus)
- PRRC2C (proline rich coiled-coil 2C)
- SH3PXD2A (SH3 and PX domains 2A)
- THSD4 (thrombospondin type 1 domain containing 4)
- EXT1 (exostosin glycosyltransferase 1)
- PLXNA2 (plexin A2)
- CEMIP (cell migration inducing hyaluronidase 1)
- GBE1 (1,4-alpha-glucan branching enzyme 1)
- VEGFA (vascular endothelial growth factor A)
- APP (amyloid beta precursor protein)
- HSPA8 (heat shock protein family A (Hsp70) member 8)
- AOPEP (aminopeptidase O (putative))
- KCNK1 (potassium two pore domain channel subfamily K member 1)
- DLGAP4 (DLG associated protein 4)
- HLA-B (major histocompatibility complex, class I, B)
- FOXO1 (forkhead box O1)
- ANKRD11 (ankyrin repeat domain 11)
- BRIP1 (BRCA1 interacting DNA helicase 1)
- HIVEP1 (HIVEP zinc finger 1)
- CMIP (c-Maf inducing protein)
- LAMC1 (laminin subunit gamma 1)
- LRRFIP1 (LRR binding FLII interacting protein 1)
- TBC1D22A (TBC1 domain family member 22A)
- LDHA (lactate dehydrogenase A)
- KIAA0040 (KIAA0040)
- DOCK4 (dedicator of cytokinesis 4)
- ATXN1 (ataxin 1)
- ADAMTS16 (ADAM metallopeptidase with thrombospondin type 1 motif 16)
- GNB1 (G protein subunit beta 1)
- THBD (thrombomodulin)
- FLNA (filamin A)
- RASA3 (RAS p21 protein activator 3)

Decreased expression (100):
- GAPDH (glyceraldehyde-3-phosphate dehydrogenase)
- CLU (clusterin)
- HSP90B1 (heat shock protein 90 beta family member 1)
- POTEF (POTE ankyrin domain family member F)
- PTMA (prothymosin alpha)
- MEF2A (myocyte enhancer factor 2A)
- MT2A (metallothionein 2A)
- IFIT2 (interferon induced protein with tetratricopeptide repeats 2)
- CAV1 (caveolin 1)
- RPS6 (ribosomal protein S6)
- B2M (beta-2-microglobulin)
- DSTN (destrin, actin depolymerizing factor)
- NUCKS1 (nuclear casein kinase and cyclin dependent kinase substrate 1)
- TOP2A (DNA topoisomerase II alpha)
- MT1X (metallothionein 1X)
- S100A10 (S100 calcium binding protein A10)
- GOLGA4 (golgin A4)
- PDIA3 (protein disulfide isomerase family A member 3)
- S100A6 (S100 calcium binding protein A6)
- SH3BGRL3 (SH3 domain binding glutamate rich protein like 3)
- RICTOR (RPTOR independent companion of MTOR complex 2)
- TMSB10 (thymosin beta 10)
- KTN1 (kinectin 1)
- CYB5R3 (cytochrome b5 reductase 3)
- LGR4 (leucine rich repeat containing G protein-coupled receptor 4)
- TXNIP (thioredoxin interacting protein)
- IFITM1 (interferon induced transmembrane protein 1)
- ZC3HAV1 (zinc finger CCCH-type containing, antiviral 1)
- TPX2 (TPX2 microtubule nucleation factor)
- ANLN (anillin, actin binding protein)
- IFITM3 (interferon induced transmembrane protein 3)
- YBX1 (Y-box binding protein 1)
- VDAC1 (voltage dependent anion channel 1)
- GNAS (GNAS complex locus)
- NR3C1 (nuclear receptor subfamily 3 group C member 1)
- RBPJ (recombination signal binding protein for immunoglobulin kappa J region)
- SPAG9 (sperm associated antigen 9)
- ANXA1 (annexin A1)
- PPDPF (pancreatic progenitor cell differentiation and proliferation factor)
- FTL (ferritin light chain)
- ARID4B (AT-rich interaction domain 4B)
- KRT17 (keratin 17)
- NPEPPS (aminopeptidase puromycin sensitive)
- ALDH3A1 (aldehyde dehydrogenase 3 family member A1)
- PFN1 (profilin 1)
- LGALS1 (galectin 1)
- NDRG1 (N-myc downstream regulated 1)
- NAMPT (nicotinamide phosphoribosyltransferase)
- FTH1 (ferritin heavy chain 1)
- TAGLN2 (transgelin 2)
- CAPZA1 (capping actin protein of muscle Z-line subunit alpha 1)
- GPRC5A (G protein-coupled receptor class C group 5 member A)
- ERO1A (endoplasmic reticulum oxidoreductase 1 alpha)
- RNF145 (ring finger protein 145)
- SERPINE1 (serpin family E member 1)
- YWHAZ (tyrosine 3-monooxygenase/tryptophan 5-monooxygenase activation protein zeta)
- WASF2 (WASP family member 2)
- MORF4L2 (mortality factor 4 like 2)
- FNDC3A (fibronectin type III domain containing 3A)
- PDK3 (pyruvate dehydrogenase kinase 3)
- ARL6IP1 (ARL6 interacting reticulophagy regulator 1)
- IFIT3 (interferon induced protein with tetratricopeptide repeats 3)
- KDM6A (lysine demethylase 6A)
- S100A9 (S100 calcium binding protein A9)
- H1-0 (H1.0 linker histone)
- GLYAT (glycine-N-acyltransferase)
- RPS13 (ribosomal protein S13)
- RPLP0 (ribosomal protein lateral stalk subunit P0)
- ITM2B (integral membrane protein 2B)
- ESYT2 (extended synaptotagmin 2)
- ITGA6 (integrin subunit alpha 6)
- PABPC1 (poly(A) binding protein cytoplasmic 1)
- DENND4C (DENN domain containing 4C)
- ISG15 (ISG15 ubiquitin like modifier)
- XPO1 (exportin 1)
- ACBD3 (acyl-CoA binding domain containing 3)
- CD99 (CD99 molecule (Xg blood group))
- TMEM165 (transmembrane protein 165)
- KDM5B (lysine demethylase 5B)
- RPLP2 (ribosomal protein lateral stalk subunit P2)
- RPL27A (ribosomal protein L27a)
- P4HB (prolyl 4-hydroxylase subunit beta)
- UBA6 (ubiquitin like modifier activating enzyme 6)
- FHIP1A (FHF complex subunit HOOK interacting protein 1A)
- SRP54 (signal recognition particle 54)
- RBM3 (RNA binding motif protein 3)
- SKIC3 (SKI3 subunit of superkiller complex)
- RPLP1 (ribosomal protein lateral stalk subunit P1)
- IBTK (inhibitor of Bruton tyrosine kinase)
- CENPF (centromere protein F)
- TMEM123 (transmembrane protein 123)
- GARS1 (glycyl-tRNA synthetase 1)
- MARCKS (myristoylated alanine rich protein kinase C substrate)
- ARPC5 (actin related protein 2/3 complex subunit 5)
- DKK1 (dickkopf Wnt signaling pathway inhibitor 1)
- YBX3 (Y-box binding protein 3)
- SAMD9 (sterile alpha motif domain containing 9)
- RIOK3 (RIO kinase 3)
- CANX (calnexin)
- PSMA7 (proteasome 20S subunit alpha 7)

Gene list: PF-06260933_Hs 766T
PF-06260933 perturbation in Hs 766T cell line (Tahoe Therapeutics)
